GENES_CORRELATED_WITH_EGFR_DEPENDENCY
Homo sapiens, MSigDB 2026.2.Hs, computational perturbation signatures

Genes correlated with the sensitivity to CRISPR knockdown of gene EGFR. The procedure to generate this gene set is as follows: we began by generating a CRISPR sensitivity vector using the negative relative cell viability readouts from the DepMap CRISPR screen (release 25Q3, Broad Institute) for gene EGFR. We aligned this dependency data with DepMap global mRNA expression data (CCLE mRNA, release 25Q3), retaining only the 1,106 cell lines present in both datasets. The overlapping samples were randomly partitioned into a Training Set (66%) and a Test Set (34%). Using an information-theoretic association metric, we quantified the association between the CRISPR dependency target and the mRNA expression of every gene in the training set. This process ranked genes based on how closely their expression aligned with the specific gene EGFR CRISPR dependency. Subsequently, we performed a gene set optimization procedure. Using varying numbers of the top-ranked genes we constructed candidate gene signatures. We then computed the association of their ssGSEA-derived enrichment scores against the CRISPR target, and identified the gene set size that maximized the association score in the training data. This procedure defined the final genetic perturbation-based gene set for gene EGFR. Finally, we validated the gene set against the target in the test set to ensure it exceeded a minimum association threshold (0.20).

Members (40):
- ADGRF4 (adhesion G protein-coupled receptor F4)
- JUP (junction plakoglobin)
- GRB7 (growth factor receptor bound protein 7)
- IQANK1 (IQ motif and ankyrin repeat containing 1)
- CDH3 (cadherin 3)
- LAD1 (ladinin 1)
- C1orf116 (chromosome 1 open reading frame 116)
- PROSER2 (proline and serine rich 2)
- TMEM265 (transmembrane protein 265)
- CDH1 (cadherin 1)
- PRSS22 (serine protease 22)
- GJB4 (gap junction protein beta 4)
- SACK1H (scaffolding CK1 anchoring protein H)
- ELF3 (E74 like ETS transcription factor 3)
- ITGB6 (integrin subunit beta 6)
- IRF6 (interferon regulatory factor 6)
- LAMA3 (laminin subunit alpha 3)
- CRYBG2 (crystallin beta-gamma domain containing 2)
- SFN (stratifin)
- DSG2 (desmoglein 2)
- LAMB3 (laminin subunit beta 3)
- SPINT1 (serine peptidase inhibitor, Kunitz type 1)
- FGFBP1 (fibroblast growth factor binding protein 1)
- AREG (amphiregulin)
- KLF5 (KLF transcription factor 5)
- LAMC2 (laminin subunit gamma 2)
- F11R (F11 receptor)
- SH2D3A (SH2 domain containing 3A)
- SERPINB5 (serpin family B member 5)
- ALS2CL (ALS2 C-terminal like)
- C6orf132 (chromosome 6 open reading frame 132)
- CRB3 (crumbs cell polarity complex component 3)
- KLC3 (kinesin light chain 3)
- SYT8 (synaptotagmin 8)
- GJB3 (gap junction protein beta 3)
- TINAGL1 (tubulointerstitial nephritis antigen like 1)
- LSR (lipolysis stimulated lipoprotein receptor)
- ITGB4 (integrin subunit beta 4)
- TRIM29 (tripartite motif containing 29)
- LCN2 (lipocalin 2)
